Gene list: Pentobarbital
Species: Homo sapiens
Database: Enrichr library LINCS L1000 Chem Pert Consensus Sigs
Set type: genes differentially expressed after treatment with a drug or compound
Resource: https://maayanlab.cloud/sigcom-lincs/#/Download

Up-regulated or higher (247):
A2M ABCB1 ABCC2 ACTA1 ACTG2 ADA ADCY1 ADGRL2 ADM AFP AGT AHSG AKR1C2 ALB ALDH1A1 ALOX5AP AMD1 ANKRD10 ANPEP APOA2 APOBEC3B AQP3 ARHGAP26 ASRGL1 ATP1A2
BAG3 C3AR1 CAB39 CAPN6 CARD10 CCL4 CCNL1 CD14 CD200 CD302 CD3D CD69 CD74 CDH1 CHD7 CHEK1 CHEK2 CHMP4A CHORDC1 CLCA1 CLDN10 CLEC10A COL6A1 COTL1 CPM
CRY1 CRYAB CTNNAL1 CTSZ CUX1 CYP1A1 DEFB1 DEPTOR DHDDS DHRS3 DLC1 DMD DNAJB1 DNAJB6 DRC9 DSP DUSP2 EFHC1 ELOVL2 EML1 ENG EZH2 FAM117A FAM131A FCER1G
FCGBP FCGR2A FGL2 FHL1 FOSL1 G0S2 GABRE GABRP GCG GHR GNA15 GNAS GNLY GPATCH8 GPER1 GPR183 GREB1 GYPC HAMP HLA-DQA1 HLX HMOX1 HOXC4 HPGD HSPA1A
HSPA6 HSPA8 HSPB1 HSPB8 HSPH1 ID1 ID3 IER3 IER5 IGFBP2 IGFBP3 IL1B IL1R2 IMPA2 INAVA INPP5A IQGAP2 ITGA4 ITM2A JAG1 KDM3A KIF20A KLF10 KLHL23 KRT14
KRT15 KRT16 LGALS2 LPAR6 LRRC59 LSM5 LYN MAGEA12 MAGEA3 MAGEA6 MAOB MDFIC MGP MLXIP MMP1 MMP7 MS4A4A MS4A6A MSRA MSX1 NCAN NCK2 NDP NDRG2 NES
NFKBIE NHERF1 NINJ1 NIP7 NOP56 NOTCH1 NR2F1 NXF1 ODC1 OLFM4 ORC1 OXA1L P2RY14 PACSIN3 PASK PDGFRA PEG3 PFN2 PITPNC1 PLAAT1 PLAC8 PLBD1 PLCB1 PLCE1 PLIN2
PLK3 PNKP POLG2 POLR2E PPM1D PRKAR2B PRKCQ PROM1 PSMB3 PSMC4 PSMD2 PSME4 PTGER4 RBM14 RBP1 REG1A REV3L RFTN1 RIPK4 ROCK2 RRP12 RRS1 RUBCNL RUVBL2 S100A10
S100A12 S100A9 SCGB2A1 SERPINA1 SERPINA3 SERPINB2 SFRP1 SLC2A3 SLC47A1 SLC4A4 SMAD7 SORBS2 SPARCL1 SPATS2L SPP1 SRRT STC2 SVIL SYNM TACSTD2 TF TFEC TFPI TM4SF1 TMEM131L
TNFAIP3 TNFAIP8 TNNC2 TRIM24 TRIM28 TRIM36 TRPS1 TSPAN5 TSPAN7 TUBA1A TUBB2A TUBB4B TXNRD1 TYROBP UGT2A3 VRK3 YWHAH ZBTB10 ZIC1 ZNF423 ZNF516 ZNF706

Down-regulated or lower (245):
AADAC, ABCA12, ACTR10, ADI1, ADIRF, ADO, AKR7A3, ALCAM, ALDH6A1, ALOX15B, ANGPTL2, ANOS1, ARG1, ARNT2, ARPP19, ASS1, ATP10B, ATP1A1, ATP5IF1, ATP6V1A, ATP6V1G1, BANK1, BBX, BDH2, BEX3,
BHLHE41, BIRC3, BMP4, BTG1, C2CD5, CA6, CALB1, CALML5, CANX, CARMIL1, CASP2, CAST, CCN1, CD19, CD55, CDH11, CDK14, CFH, CHAC1, CHIT1, CLCN3, CLDN15, CLGN, CLIC5, CNIH4,
COL10A1, COL11A1, COL8A2, COMP, COMT, CORO2A, CPNE1, CRBN, CST6, CTBS, CTSK, CTSO, CUTA, CXADR, CXCL1, CXCL2, CXCL3, CXCL8, CYB5A, CYBA, CYBRD1, DECR1, DHCR24, DNAJA3, DPYSL3,
DYNLRB1, E2F2, EIF1AY, EIF2S3, EIF5A, ENPP1, ENPP4, EPAS1, EPYC, F3, FAM162A, FASN, FBN1, FDPS, FLG, FZD6, GABARAPL2, GAS6, GATM, GBE1, GBP1, GBP2, GJA1, GLOD4, GMFB,
GMPR, GNAI1, GPC4, GPR137B, GPRC5A, GPX2, GREM1, GSPT2, GSTO1, GTPBP8, HAL, HCFC1R1, HEXB, HMGCS1, HMGCS2, HSPA13, IFI27, IFIT5, IGFBP4, IKZF1, IL20RA, IL6, IL7R, INHBB, IRS2,
ITPR3, KLF5, LAMTOR3, LCE2B, LEPROT, LGALS3BP, LIF, LOX, LRRC15, LSM8, LXN, LY75, LYPLA1, MAP3K5, MAP7, MAPK13, MBOAT2, MBTPS1, MEF2C, MGST2, MICAL2, MNAT1, MSMO1, NEBL, NELL2,
NFATC4, NMI, NPAS2, NPIPB3, NTRK2, NUAK1, NUCKS1, NVL, OPTN, PDIA3, PDZD2, PF4, PFKL, PHLDA3, PIP, PIP5K1B, PLD3, PLXNC1, PPA2, PPBP, PPP3CA, PRDX2, PSME1, PTGDS, PTGS2,
PTK6, PXDN, PXMP4, PYROXD1, RAB14, RABGAP1L, RABGGTB, RAP2A, RARG, RBM34, RDH11, RGS13, RHOBTB3, S100P, SAV1, SCAND1, SCGB1A1, SCGB2A2, SCNN1A, SCUBE2, SELE, SERPINE2, SERPINI1, SH3BGRL, SH3YL1,
SHC1, SIGLEC15, SLAMF7, SLC12A2, SLC2A10, SLC30A1, SLC35A5, SLC38A6, SLC39A8, SLCO1B3, SORD, SOX9, STAT3, STX7, SULT1C2, SV2C, SYBU, SYT1, TCEAL9, TGDS, THY1, TIMM9, TM4SF4, TMC5, TMEM106B,
TMEM259, TMEM260, TMEM45A, TNFSF4, TNS3, TOP2A, TPP1, TPSAB1, TRAPPC3, TRIB2, TSPAN3, TSPAN8, URM1, VAT1, VCAM1, WSB1, XPNPEP1, YIPF6, ZBTB38, ZNF395
